Organism: Homo sapiens
Source: Harmonizome dataset NIBR DRUG-seq U2OS MoA Box Gene Expression Profiles (part 1 of 2)
Set type: drug perturbation
Association: gene-drug perturbation associations by differential expression of gene following drug perturbation
Measurement: gene expression by RNA-seq

Increased expression (1510):
RPLP1, RPL12, TMSB10, GNAS, RPS12, TMA7, RPS21, RPLP0, RPLP2, NBEAL1, NME1-NME2, OST4, YBX1, ELOB, PFN1, COTL1, TIMP1, COX6A1, SELENOW, UBA52, RPL35, RPSA, TUBA1B, SERF2, TAGLN,
EGR4, ATP5F1E, RPS11, S100A6, S100A10, NDUFAF8, GSTP1, COX6B1, FTH1, RPL32, TSPO, FKBP1A, BRK1, NENF, C19orf33, OCIAD2, RPS2, GPX1, CTSB, TXNL4A, UBL5, COX8A, RPS20, CHCHD2, OAZ1,
SPARC, MDK, NDUFB9, MYL12B, MZT2B, RPL38, HLA-B, NDUFB2, UQCR10, UQCRQ, LARP6, DDOST, POTEF, PPP1R14B, S100A9, RPL36, ARPC1B, FAU, PSMD2, SH3BGRL3, EIF3C, CD63, S100A2, IRAK1, LSM4,
CIAO2B, ATOX1, SSR4, S100A11, MTCH1, UQCRH, ANXA2, PDIA6, TFDP1, POLR2L, CD81, GPX4, RANBP1, TMBIM6, GUK1, NME2, SLC25A39, MZT2A, ARC, C12orf57, BLOC1S1, CDK4, NEDD8, CST3, TRMT112,
UQCR11, COX4I1, TMEM147, POLR2I, CLU, BOLA3, COXFA4, COX5B, RPS29, PEBP1, TMEM219, XAGE1A, PSMB4, PRELID1, PPIB, AKR1B1, RPL27A, P4HB, SMDT1, SNF8, NPC2, RPS28, TMED9, RPS10, RPL9,
CD151, NDUFB11, GAPDH, ROMO1, RPL22, ATP5MF, HCFC1R1, MDH2, TPI1, FSTL1, SFTPA2, CSNK2B, TAGLN2, DBI, FTL, PAGE2B, CD99, EIF4G2, TBCB, COX7A2, PEA15, JTB, CALM3, PGK1, MRPL33,
ATP5F1B, COX7C, ECHS1, PHPT1, MRPL52, HLA-A, DDTL, RNASEH2A, MT2A, BEST1, TGM2, SELENOM, ANAPC11, APRT, COX6C, RPS24, PCBP2, RHOA, RPS9, DNPEP, STMP1, TAF10, NDUFB8, EI24, TYMS,
RPL37, ITGB5, ATP5MC1, TOMM7, SERPINE1, LMAN2, VIM, ATP6V0B, PCBD1, CSTB, BIRC5, FOS, NME4, NDUFAF3, EMC10, ATP5ME, TXNDC17, DRAP1, RPL27, ATP5PF, RPL41, NDUFA11, RPS17, CDK2AP1, ENO1,
PFDN5, RPL31, MGST3, CLIC1, BCL7C, TMEM14B, CALR, SRP14, NAXE, TXN2, PRDX4, IFI27L2, AP2M1, IER3, CSF3, ARPC2, RPN2, COMMD6, PRDX5, VTI1B, NME1, SELENOH, DCTN3, TMEM14C, RNF103-CHMP3,
SOD1, NDUFS6, RPL30, PYCR1, GNB1, EIF3K, CYB5R3, TK1, POLE4, ERGIC3, TUFM, PFDN2, PABPC4, PPDPF, PRDX2, CTSC, RPS15, TMSB4X, CUTA, PDCD5, MYL9, POLR2F, CTTN, SRMS, B2M,
RPL39, PLOD1, C12orf75, C1orf122, TLE5, NT5DC2, SEC61B, B4GALT2, PSMA7, FKBP1C, CNPY2, PARK7, DUSP2, NDUFS5, PEPD, POLR2G, NUTF2, ANAPC16, PSMB3, CCNI, VPS72, SLC25A37, MPRIP, IFITM3, HSBP1,
SDHB, RPS27, LGALS1, KCNMA1, CD59, TMEM54, RPS5, CAPN2, TXNDC5, ARPC4-TTLL3, PHLDA2, CSKMT, EIF3I, TOMM5, ARF5, NDUFA2, RPL3, CSDE1, COMT, LIMK2, RPS3A, PABPC1, ETHE1, TMEM98, TEX261,
BCAP31, FLOT1, CSAG3, FXYD5, IER2, BUD31, CAPNS1, FLII, RPS27A, PPIA, RAD23A, ZDHHC2, KDELR1, DGUOK, RPS19BP1, MAPK10, MYDGF, PTPRF, MYL6B, C5orf46, UQCRC1, NDUFA13, RPL8, CALM1, LTAP1,
AKR7A2, PAGE2, PSMD8, NDUFC2, MBOAT7, LAMTOR1, NDUFB7, AHCY, COX17, EEF1B2, CYB5A, FN1, THY1, METRN, RCAN2, COPS6, QSOX1, LY6E, BOLA2B, RNASEK, NCS1, CYTL1, GNAI2, EFHD2, TMEM160,
CYCS, CDC42, IGFBP7, COL4A2, ITPA, TMED4, METTL26, RPL28, HRNR, COMMD1, TALDO1, NDUFA3, GADD45B, DGCR6L, SUN3, ERP29, TMEM106C, LOC112694756, DISP3, TMED3, RPL23A, C11orf96, NDUFA6, RPS18, VSTM1,
NDUFV1, PIGT, DMKN, NBDY, TNNT1, ITGAE, PCLO, MICOS10, BAG6, ATRAID, RHOC, NHP2, SVIP, ZBED11, DKK3, APLP2, APH1A, NTAN1, BAG1, SLC39A1, NDUFS8, PRDX3, ADIPOR1, MYL2, SDC4,
HEBP2, CD320, BSG, MFAP5, SPCS3, ELOC, WSB2, CENPX, XRCC6, NDUFAB1, MRPS15, HBA2, MRPS16, SEPTIN2, LSM5, DPM3, TUBA1A, PSMC3, RNASEH2C, RNF7, OSTC, COX5A, FIBP, COPRS, TMEM230,
CSRP1, ATP5MG, CFH, RPN1, GNB2, IDS, CYSTM1, SUMO2, DNPH1, VMA21, TMED10, ANAPC15, GPAA1, ETFA, RPL15, TUSC3, HDLBP, SNRPC, RBM3, CALU, TPGS2, NDUFC1, YWHAQ, PXMP2, SLC41A3,
ITGB1BP1, SURF1, NDUFB4, DYNLRB1, TSTD1, COPZ2, RPS19, CERS2, PCSK7, SEC61G, RPS6, HINT1, PEX19, STOML2, NDUFA1, ERCC1, MFGE8, POLR2E, LAGE3, HLA-C, ZFP36, HIKESHI, GHITM, MCFD2, UBE2E3,
GGH, NOP10, ANXA5, BUD23, ZNHIT1, ASAH1, EVA1A, NUPR1, ITM2B, RPL10A, PRDX1, NDUFA7, CAVIN1, SRPX, CD9, TMEM134, EGR1, BTN3A3, ARPC1A, ATP5PD, MCRIP1, PDIA3, PSME2, BEX2, TFRC,
PPP2R1A, UFC1, MYL6, KIFC3, PPT1, WDR45, CAPZB, A2M, IL32, BAX, TUSC2, WDR45B, CAMTA1, CETN2, TIMCC, SLIRP, PARVA, NOMO2, CENPN, UXT, CDC50A, COPE, MOSPD3, MRPL51, MMP3,
RSL24D1, FLNA, ATRX, TPM2, NAA38, PCNP, CMPK1, CIB1, ACO2, TOMM34, HIGD1A, CEBPZOS, AP1M2, KDELR2, TAX1BP3, CANX, FAAP20, EID3, RWDD1, ETFB, CNIH1, COX20, HDAC1, SNU13, GRN,
ATPAF1, GADD45GIP1, AXL, ZNF224, CDC37, AP3S1, RHOB, CPNE2, HNRNPUL1, KLK6, TMEM254, BID, HYOU1, EDARADD, FIBCD1, VGF, SNRPN, SNX3, COPZ1, HSP90B1, LAPTM4A, COMMD4, ST13, MCUR1, RPL36A-HNRNPH2,
MRPL11, C1QL1, RPL35A, TMX2, RNASE1, IFRD2, UFD1, GABARAP, PNKD, MXRA7, CHCHD5, COX7B, CKB, NELFCD, KRT7, PAXX, CENPV, CYB5D2, TM7SF3, GPC1, ASPH, RAI1, MFAP2, MSRB3, SERPINE2,
TMEM109, YIF1B, MSANTD3, CIB2, FBXW5, ANXA1, AKT2, HDGF, HEXA, PGRMC1, C19orf53, CKS1B, MMP9, LRRC75A, TBC1D9B, RPL37A, MTHFD2L, DCXR, ECH1, MGAT4B, EIF4EBP1, ENSA, HSPB1, HAX1, PHB2,
CTSA, VOPP1, SAE1, IER3IP1, MYL12A, FUNDC2, GTF3A, TMEM123, MAD2L2, COL6A1, TNNI3, TMEM9, COL4A1, RNF141, KISS1, IGFBP6, RRAS, ABHD14B, PHF19, SMAD2, EXOSC5, BORCS7, KRT17, EMC1, VEGFB,
PSME1, BEX3, LSM2, ACADVL, NDUFB1, ALDH2, PRMT1, SLC25A21, FGF1, PKM, CMTM6, USB1, DEF8, PPIC, APMAP, FBLN1, CRABP2, PDIA4, METTL9, UQCRHL, AOPEP, GET3, SOD2, PAEP, ATP6AP2,
FAM162A, CKLF-CMTM1, PLAAT1, ATP6V1G1, TSPAN4, BANF1, RPS26, HAPLN1, FKBP2, XAGE5, PLP2, POMGNT1, TIMM10, MTCH2, LRPAP1, LAMTOR2, GNPDA1, GDE1, CORO7-PAM16, ATP5PO, EIF5AL1, MIEN1, NPTN, MAPK9, CADM4,
AKT1, COPS9, SERINC3, CD44, ZNF428, GNS, APP, AMZ2, EMC3, LAMC2, SSR2, CNN3, CHLSN, DGKZ, MDH1, ATP5IF1, PTK2, REEP5, AHCYL1, GALNS, RCN1, SMPD4, FUOM, COX7A2L, RAD51C,
BACE2, IGFBP4, SLC35B1, CRTAP, UHMK1, C8orf33, VKORC1, COPS7A, LINC02762, PAPOLA, UPK3BL1, ATP5F1C, NDUFB6, TMEM141, MAZ, AK5, SDC1, SERPINA1, PPP1CA, URGCP-MRPS24, G6PC3, SNRPF, CD68, RPL26L1, AGPAT1,
LAMP1, SDHD, ATP6AP1, GINM1, ITGA3, SMYD2, TSLIG1, GRK6, STUB1, BAD, PROCR, CHAMP1, EIF2D, CCDC124, VAT1, FURIN, LGALS3, MAP3K13, DUS1L, S100A13, LOXL1, GLIPR1, SPOCD1, RBP1, CIAO2A,
SKP1, GPNMB, GANAB, KIAA1191, PCOLCE, KCNH8, THOC7, GUSB, DNAJC25-GNG10, PLOD3, MFF, GLO1, ATP1A4, SEPHS1, RAB13, MAPKAP1, NCAPG, ADAM9, UBE2F, TMEM59, HMGA1, MPV17, ERO1A, COLGALT1, STK25,
TINAGL1, TMX1, RPS25, AOX1, MCUB, DCTD, EPB41L2, UROD, SCARA3, MORN2, PACS2, TIMM17B, EGFL7, POLD2, ACOT7, MYO5B, SLC12A5, SAA2, NDUFA10, CRELD1, CKLF, CA9, EMD, MAP1LC3B, SLC2A4RG,
LDHB, TIMP2, RNF181, CHPT1, SAMD4B, LAMP2, GTF3C6, PKIG, NPPC, ORMDL1, CMTM3, LEPROT, NDUFAF2, CDH13, SELENOF, LIMS1, ARLN, TRAPPC2L, RPIA, OAF, TMEM255B, MCC, SLC9D1, SEM1, SSBP1,
TPM4, ATP6V1F, CREG1, HLA-E, TMEM256, RFLNB, GTF2A2, OLA1, CTSZ, NDUFA12, PXDN, THBS1, C6orf15, PARD6G, TSR3, ADI1, MAP3K7CL, PLAUR, PDCD2, SYCP2, LSP1, TRAF7, RNF130, HSP90AA1, MROH1,
BOD1, CD276, FGFR1OP2, RPL26, CIZ1, MXRA8, PTPRN, PNPO, AGBL5, SH3BGRL, TKT, CTSV, SEPTIN11, ANKRD44, MAGED2, PSMB6, PRKAR1A, MT1H, NPPB, OGFRL1, SELENON, UNC93B1, DNAJC4, SUMF1, SIVA1,
CCDC142, NQO1, ANXA3, RAD23B, CCNB1IP1, SNAPC5, HNRNPC, PDIA5, WDR83OS, RPL18A, SNX17, LAMA1, ARL2, MYH9, ADPGK, MLEC, PAM16, PRELID3B, SEC23A, PRAF2, NPRL3, SPANXB1, HAPLN3, FBXO17, RFNG,
CLMB, TMED2, HAGH, PRMT2, B3GALNT2, ZCRB1, ANTXR1, TMEM126B, PTPRK, CDH2, EFEMP1, HLA-G, C6orf132, IDH3G, MTURN, FAM120A, ECE1, CNN2, CHPF, PLGRKT, LOXL2, GDF9, IFI6, MIMS2, RPS8,
SHARPIN, HSD17B10, TADA3, TAF6, MMP2, SCARB1, SOAT1, LGMN, SSR3, GLTP, PTTG1, GLB1, ABHD15, PTTG1IP, ISCU, SYNGR1, PRCP, C1QBP, PYURF, RNF11, HDAC3, PCOLCE2, SFXN3, FAM43A, NAPSA,
CNRIP1, SRP9, MXI1, ABHD14A-ACY1, TSEN15, CRTC3, MRPL23, STX10, PRKCA, SERPINH1, LEAP2, PCGF5, SEC61A1, PSMC4, SPCS1, CTSF, MATN3, IL13RA1, CMC4, ATAD3A, HPS1, MRPL13, JMJD8, DGAT1, FTSJ1,
CBX7, HMGN1, DHFR, SNRNP200, PTMS, CUX1, IL6ST, GABARAPL2, TRNP1, ERGIC1, CAMK2N1, P4HA2, FLNC, KRT81, UBE2D4, SLC75A1, PON2, MYCBP, CHORDC1, GSTM3, ADAMTS17, GALNT2, SRGN, GNPTG, ALDH7A1,
AIDA, IFI27L1, PM20D1, TMSB15B, HACD1, RABAC1, LAMTOR5, GRK2, TRAM1, CCZ1B, TMEM59L, MRPL24, SRSF9, TTL, UCHL3, POGLUT3, RYR1, HDGFL3, ACD, TMEM45A, RAB1B, UQCC2, TWSG1, FAH, USP12,
VDAC1, PCSK1N, TMEM14A, RRAD, WWC3, ADM, POLR2C, SMG5, COPA, TNNC1, PTPRM, LMAN2L, NRGN, AMFR, TMED5, SAA2-SAA4, CD164, CSAG2, CHID1, DSTN, PPP2R5C, CD55, SPANXD, MYBL2, SERF1A,
IMMP2L, CLNS1A, NUCB1, RTN3, PRPF8, MMD, RBX1, HINT2, RNPEP, ZDHHC4, SLC25A5, MAPK3, ANOS1, APOBEC3B, PTN, TMEM179B, JSRP1, APEH, TMEM158, BECN1, TPM3, MYL7, NIN, CDK16, REX1BD,
GOLM1, HIBADH, SNTA1, IFFO1, CFAP58, ECI1, PPP1CB, KRTCAP2, ACO1, MRPL42, NDUFS3, UBXN6, TMX3, SUSD5, PDAP1, PLCD3, RPS13, NUDT14, WASHC3, TNPO2, BOD1L1, SGCB, ARPP19, ICMT, UBB,
UBXN11, SLC44A3, ST6GALNAC6, KCNJ3, AK1, MFSD2B, KRT6A, EDIL3, PSMD4, EDEM1, CENPH, PDZD4, MTFMT, RAN, PLCB3, SETD9, MSRB2, PSMC3IP, FKBP3, CLEC11A, RC3H2, C3, MZT1, FCGRT, ENOSF1,
TAF1D, FBF1, CYFIP1, SCARB2, FKBP14, ARF3, SYCE1L, LAPTM4B, DNASE1L1, MDFIC, ITGAV, HDDC2, COA1, GCSH, DECR1, NABP2, NEK6, RALY, PXYLP1, VBP1, ATP5MF-PTCD1, LAPTM5, LSM7, ARL6IP6, TMEM258,
CD109, SOCS1, MIA, NCLN, UROS, MTLN, SYNJ2, FDX1, CNIH4, MGLL, SGCE, MSN, SDCBP, CCDC74B, CCNY, SHISA4, ITGB1, HADHB, C1orf53, XKR6, PPT2, TWF1, XPNPEP1, ACTR1B, MLLT10,
DNAJC10, SHKBP1, DENND10, PIEZO1, DHCR24, MAGT1, TMEM167A, TAPBP, SLC25A11, IFITM2, GATAD2A, LOX, TOX4, SLC27A5, FAM20B, SIKE1, GAA, IAH1, PRSS2, CRIM1, CAV1, TZMP1, LYRM4, FKBP9, NIT2,
STAB1, GRID1, REEP3, PDZD11, ERP44, ANKH, CHI3L1, TCTA, GABRA5, GSTK1, DNAJB2, SRD5A1, TOMM22, LTBP3, FAM177A1, RIDA, CGREF1, EBI3, B4GALT7, PPIH, DPY19L1, EIF1, ALCAM, MOCS2, ETV5,
LARGE2, FOXM1, LLGL1, USF2, TRPM2, XTBD1, CCDC3, RMDN1, FKBP10, ZNF302, LYPLA1, FUCA2, NDUFB3, ZNF684, NSD2, PTPRA, PDHA1, FARP1, RPS6KB2, CNPY3, RABEPK, SUGCT, SRFBP1, NT5C3B, PHYH,
MAP1LC3B2, TFE3, NOL4L, ZNF358, CISD2, STT3A, HBS1L, NOTUM, ULBP2, LGALS3BP, MICOS13, IFI30, UCKL1, PTDSS1, SMIM7, RNF152, MCRIP2, KLHL5, TMBIM1, SKA2, ENTPD5, TRAPPC10, BCL2L2-PABPN1, SIGMAR1, ANXA11,
STOM, C18orf32, PLOD2, ATP6V0E1, HSD17B8, YBX3, RFK, ITCH, LMNB2, SCFD1, COPS8, GGCT, ACTG2, FDPS, NCK2, POFUT1, ITPR3, MELTF, COA8, GNGT1, DMBT1, CST4, TPT1, SAMD1, UQCRB,
TSPAN31, CRIP2, MIS18A, GLP2R, PLAU, WBP1, RPA3, MPC2, PPA2, RPL7, FNDC10, PTK7, MMAB, SLC71A2, SLC30A5, PCNX3, AEBP1, EMC4, RPS6KA4, SH3GLB2, CD46, ATP2C1, CPE, CDC16, CALB2,
CD82, SLC38A5, PHKG1, PARP1, PARVB, TMEM255A, PSMA6, HIGD2A, FPGS, ARL6IP4, DMAC2L, NUDT5, DNAJC19, IMPDH2, CA2, MYL5, NUDCD2, POLG2, OS9, SDHC, PLPP4, RORA, ABHD12, ZDHHC3, RYK,
URM1, ARF4, MBOAT2, ARHGEF1, RNASET2, RAB31, NCOR1, MAGEA4, TEAD2, HYPK, OSBP2, BTBD1, IGF2, EFEMP2, COMMD10, P4HA1, HPCAL1, TTC39C, COL6A2, SLC25A26, PCCB, BIN1, PTGR1, SERPING1, CXADR,
NIPA1, CORT, C22orf39, GALNT1, MCCC2, RAP1A, NCKAP1, ARL16, RBP4, PRNP, GNG12, GM2A, CHMP5, PRMT3, DESI2, PEMT, RPL21, PYCR2, ATG12, CRELD2, RAMP2, SLC35G1, ZFAND2A, CTSL, SEC11C,
CNOT7, TECR, GPS1, DCLK1, SLC22A1, MTPN, ANXA4, PKN1, RFTN1, POLR2J, PDGFRL, GXYLT2, ERG28, WTIP, OPTN, STT3B, PDCD6, TAS2R14, TPD52, GCN1, PSMB2, ATP5MGL, BBOF1, SAMD8, GNG4,
MECR, PIH1D1, DPP7, SERF1B, FAM86B2, DMTN, RAI14, PORCN, COQ4, EDF1, APOBEC3A_B, BNIP3, NPDC1, RBBP8, SSR1, RSU1, CAPZA2, NID1, SCOC, CC2D2A, SLC9B2, WLS, GZMB, CPNE1, ZDHHC9,
CCDC30, PABPC3, HRAS, TIMELESS, KCTD5, ZDHHC20, WDR54, ULK3, SH3BP4, APLP1, LRP10, SBDS, SUCLG1, STAG3, SNAP23, PPIP5K2, SENP3, NELFE, CYB561A3, SNURF, MBTPS1, PARP6, SCPEP1, RPL22L1, ANKRD10,
PLAC9, AP1S2, GNGT2, GPR108, TBC1D5, NDUFB10, TCP1, KDM5B, PRKAR1B, GTPBP6

Decreased expression (2963):
POP7, HSPA8, DHRS2, DNAJA1, MRPS18B, HSPA1A, MRPS34, UBC, TACC3, CALM2, DNAJB1, CANT1, MCM3, PRAME, CDCA4, MRPL14, MRFAP1, PCBP1, CDC20, REXO2, UBE2C, TUBB4B, CCNB1, NXT1, FEN1,
PAF1, NNMT, ID1, AURKA, RTCB, EIF4E2, CCNE1, METRNL, SAC3D1, SNRNP70, RNPS1, PUF60, SCO2, BCAR1, RPL7A, PRCC, PMEPA1, RPL36AL, SAFB, FADD, HNRNPF, AURKB, DNAJC9, SNRPA, CEBPB,
EIF4A3, UBE2J2, TNFRSF1A, FASTKD4, XPO1, MFAP1, DNAJC5, MAGEA1, PSMD3, CENPF, PJA1, SRSF7, MED6, CHTOP, CCNF, APEX1, GPRC5A, EFNA1, MID1IP1, JPT1, KEAP1, TARDBP, ZNF581, KIF2C, RRM2,
SMG9, IRF2BP2, TIMM23, THAP11, MRPL34, RPL23, MEPCE, CKAP5, PGRMC2, IST1, STARD7, DUS2, INTS5, CKS2, SNAPC2, HNRNPDL, RPP25L, SPPL2A, JMJD6, MAP7D1, RRP36, SRSF3, NDUFS2, PHGDH, MAGEF1,
SLBP, GNB1L, AAR2, CBX4, PHLDA3, SMIM12, CDCA8, ZCCHC3, CYREN, CYBC1, PCIF1, BMP4, OXLD1, PRPF4, MRPL36, MYEOV, SFPQ, KIFC1, TRAPPC3, WDR82, DLGAP5, SF3A1, MRPL58, PAFAH1B2, UBXN1,
MRPL20, NOLC1, TRAF4, PARP2, HIF1AN, TRIM47, SLC38A2, KPNA2, MRM3, TRIP6, VPS25, RAB8A, SRSF2, SUV39H1, CDCA5, SAP130, PRPF6, MRPL49, TRIM27, MED19, ATG101, C14orf119, PMPCA, STIP1, MARCKSL1,
NXF1, SRP68, RAP2B, MRPS2, PRKD2, KAT8, PIGBOS1, TMEM177, GTF3C5, SF3B4, HJURP, KRT10, PDLIM4, ABCF3, PRMT2IP, ATF4, AMIGO2, HAUS8, GPN2, MCL1, MRPS26, DDX17, TRA2B, CHD4, TMEM115,
OSER1, MRPL16, RND3, PPM1D, TOP2A, SS18L2, LDHA, ATG4B, THAP7, EDN2, HEXIM1, PNMA1, TIMM29, ZNF574, RRP1B, IL18, RTF1, FHL2, BYSL, CCDC12, ZNFX1, CNOT9, COLEC12, HMGB2, SDHAF1,
TAF7, SPSB2, SERTAD1, FTSJ3, TOMM70, KAT5, KNOP1, LUZP1, SCYL1, MRFAP1L1, EGLN2, MAPK1IP1L, UBTF, TOE1, XPO6, FBL, BLCAP, RNF34, DSN1, CITED2, MAGEA3, APEX2, MAP2K3, MIURF, DAXX,
TTI1, EZHIP, CSTF1, MRPL41, SMARCB1, FARSA, SF3B3, HBP1, MRPL44, TAF11, SPATA2, CD2BP2, CCDC32, RHOG, SMTN, PACSIN2, KCTD14, APOLD1, RGS3, ZNF593, GID8, CDCA2, SLC19A1, NFKBIA, GPKOW,
HNRNPA1, PSMG3, LUC7L, TRIM28, FJX1, MRPS17, SNW1, TP53RK, JUN, PDXK, GRWD1, VCP, ELOVL5, CSNK2A2, TIMM22, PHF23, PROSER2, NCBP2AS2, SAFB2, CASP3, PLK1, KIF23, RPUSD2, UBN1, C1orf216,
XBP1, ASPHD2, MCM4, TUBB, PITPNB, CLTA, PTBP1, GEMIN4, AFG3L2, OGFR, TSC22D1, DCTPP1, SNRPB, CCDC102A, NSUN5, MGME1, TRAPPC4, IRS1, ALDH1B1, OSBP, SDHAF2, CHMP7, MRM2, SAP30BP, C19orf81,
SOX4, ILKAP, TUSC1, RBM12, NOP16, BIN3, RNASE7, CFAP20, DDX54, TRIB3, GTF3C4, MCRS1, FZD2, TACO1, CDC6, PPP1R13L, USP7, DDB2, TRIAP1, PPM1G, PLK2, OVCA2, POLR1A, NME6, ELOF1,
DYNC1LI1, WAC, NUP62, TRIR, NOB1, ISG20L2, BCL10, TUBA1C, CHD8, DMAC1, TFIP11, COMMD5, ARID5A, RAB1A, HNRNPD, NR1D1, RP9, CYTH2, CLDN4, DDX56, MTMR3, SIAH2, TRIM16, PLAGL2, POLR1D,
AVPI1, INTS9, ADRM1, DEGS1, CTR9, SRSF1, VDAC3, TMEM223, PIP4P1, NONO, E4F1, ACIN1, BOK, TIMM10B, PSMG4, IWS1, SYF2, TP53BP1, DAPK3, SMAD3, RHOF, SLC61A1, IMP4, JAGN1, IGBP1,
PPP1R26, HSD17B4, RBM5, BUB1B, EMC6, MRPS23, POLA2, DYNLL2, MORF4L2, EEPD1, MCM7, RNF26, DDIT4, ZNF207, CXXC5, FASTKD5, TEF, TRPC4AP, SAMM50, MRPL10, CDCA3, SREBF1, YIPF5, EXOSC6, ZC3H11A,
LSM14B, MIEF2, HERPUD1, RTN4R, NAT10, DOK1, ESPL1, PLEKHG3, UBAP1, DKC1, RBM23, CHERP, ERH, AKIRIN1, CCAR2, NCOA5, IRGQ, EFNA4, LONP2, LRRC14, NOL11, VPS33B, IPO13, SF3B5, ADNP,
POC1A, SLC35C1, PSRC1, THUMPD3, STK11IP, RBBP6, FDFT1, TRAIP, C1orf198, AXIN1, EXT1, CREBBP, ANAPC7, BMS1, RNMT, MAPK7, PLEKHF1, CNOT1, ATXN7L3B, CEP89, PELO, DERPC, TPRA1, PPY, CDC34,
NCAPH, TMEM37, ATP6V1H, MELK, SNRPG, DDX5, PIAS1, FRMD8, HDGFL2, C15orf61, PPP4R3A, UBE2I, MAP1S, ACTR5, TBC1D2, NR2F6, PPME1, KANK2, POLR2D, MCM6, ARHGEF19, MKI67, PET117, GEMIN7, TTF2,
LSG1, NFATC3, CLK3, CLTC, AEN, WDR46, STX5, BBC3, EZR, THG1L, RNF8, PDRG1, TWNK, SMIM29, XPC, KIF22, SNUPN, SMARCD2, UBAP2L, LUC7L3, RPL34, RRP12, UCK2, PPIF, CCDC127,
RSL1D1, PANK4, PSMD7, EXO5, DNAJA2, KLHL25, AP1G1, ARL4C, ZNF579, CCNJL, TNFRSF12A, RGS12, PUM1, ANKRD52, RIOX1, MAGEA12, ANP32A, GIT1, RABIF, UBE2L3, SRSF5, EDC3, NCAPD2, GTF3C1, CDC42EP4,
DYNLL1, TMEM185B, GSDMD, BOLA1, SNX11, DCUN1D5, TNRC18, NOP53, MUL1, TLE3, PCNA, UBIAD1, KIF20A, MVK, HSP90AB1, CARHSP1, MRPS9, ORC5, DOLPP1, CDPF1, TMEM250, PPAN-P2RY11, RELA, BUB3, EID2,
ESCO2, EIF2S1, APPBP2, JADE1, ZBTB5, TMEM186, STAU1, TSPYL5, MOB2, ORAI1, SLC35A4, CDC25C, SFSWAP, OXA1L, ARF1, CIAO1, ARID1A, SYTL3, SS18, LYPLA2, TRIM3, ABCF1, TGIF1, ARL8A, EXOSC4,
KHDRBS1, LSM10, TMEM11, CHMP6, OPA3, HMGXB4, MOGS, RNF216, CXXC1, TSPAN5, GJD3, SOX12, PELP1, MADD, ARF6, KRT75, GTPBP2, ID3, EMILIN2, ANKHD1-EIF4EBP3, HNRNPA0, PAQR4, DENR, TBCC, SERTAD3,
CHMP1B, PKMYT1, MAT2A, GTF3C2, CSNK1D, DDX24, CCNA2, MEN1, TRIM32, NFKBIE, DDIT3, TXNDC11, PPP2R5D, AP1M1, ZNF689, YLPM1, GTF2IRD1, AKAP8, CCDC85C, MAGEA6, DCTN5, TNFRSF10B, EIF1AD, DAGLB, AFDN,
G3BP2, LRRC42, ATP6V0D1, ANKLE2, FUBP1, GNG5, EIF2S2, NIFK, GOLT1A, SURF6, ZFAND5, TUBB2A, PLK3, MRPL12, MAD2L1BP, EHD1, KRT18, ASAP1, C12orf43, DGCR8, DNAJC11, N4BP1, TELO2, YTHDF1, FAM20C,
KDM5A, POLR3D, SLC20A1, TPX2, VDAC2, PPP2R2A, ZNF281, RNASE3, TRIM5, DNAJC30, CDC42EP3, RBM8A, CTDSP2, SCAND1, TRIP10, TANC2, ARHGEF39, COA7, NTHL1, PTRH2, MRPS11, NSMCE3, ADNP2, FAF2, TOR2A,
CHAF1A, ABHD10, ZNF446, PHAX, SUOX, CEBPG, VANGL1, MTMR4, PHF5A, RNF4, MPHOSPH9, TIPE1, FOXS1, WBP1L, SDHA, IP6K2, BRD8, ARMC7, LTV1, SLC52A2, GEMIN6, BFAR, ZSCAN29, RSAD1, POLR2H,
FOXD1, CSTF2T, MRPL9, ZNF239, KLC4, RTKN, STX18, EIF4B, PUS1, MSH6, HILPDA, CDKN1B, HMOX1, PNMA6A, PMM1, DPF2, TSEN54, ZXDB, ZDHHC5, TOR1AIP2, FIP1L1, ZBED1, ZFP36L2, PPP1R8, NKAPD1,
CCDC71, JMJD4, RARA, RRAGA, BAG2, LRRC47, KDM1A, CCT2, ELMO2, HSPB8, HSPBP1, CSE1L, MED12, UTP14A, MIGA2, TSLIG2, RAB2A, SALL2, CSRNP1, HMOX2, SLC25A28, MRPL55, GGA3, ZC3H15, RBM48

Gene list: AB-33-EM56_10uM
Dose=10uM (Novartis)
